BRD-K93747373_HG-5-113-01_MCF7_24_h_1.11_um
Homo sapiens, Harmonizome dataset LINCS L1000 CMAP Signatures of Differentially Expressed Genes for Small Molecules

Set type: small molecule perturbation
Association: gene-small molecule associations by differential expression of gene following small molecule perturbation
Measurement: gene expression by L1000 assay

Increased expression (19):
1060P11.3, ATF3, CCNA1, CDKN1A, DDIT4, DENND2D, DUSP5, F13A1, HBB, IGL, NDRG1, NPTX2, PAM, PLIN2, RBM8A, RHOB, SH3YL1, SPON2, TFF3

Decreased expression (20):
- RRM2 (ribonucleotide reductase regulatory subunit M2)
- OLR1 (oxidized low density lipoprotein receptor 1)
- FGFR3 (fibroblast growth factor receptor 3)
- EFNB2 (ephrin B2)
- SLC39A8 (solute carrier family 39 member 8)
- DTL (denticleless E3 ubiquitin protein ligase adapter)
- GOLT1B (golgi transport 1B)
- AQP3 (aquaporin 3 (Gill blood group))
- MCM10 (minichromosome maintenance 10 replication initiation factor)
- GINS2 (GINS complex subunit 2)
- PSIP1 (PC4 and SRSF1 interacting protein 1)
- RFC2 (replication factor C subunit 2)
- CDC6 (cell division cycle 6)
- PRKACB (protein kinase cAMP-activated catalytic subunit beta)
- ATAD2 (ATPase family AAA domain containing 2)
- INPP4B (inositol polyphosphate-4-phosphatase type II B)
- SERINC5 (serine incorporator 5)
- PTGER4 (prostaglandin E receptor 4)
- CCNE2 (cyclin E2)
- RANBP1 (RAN binding protein 1)
